Organism: Homo sapiens
Source: CM4AI KOLF21J CRISPRi Gene Perturbation Atlas, Harmonizome

Up-regulated genes (212):
RAB37, KCNA1, CABP7, KHDC4, C20orf96, GOLGA8N, BSPH1, ROPN1B, SGMS1, PTGDR2, IST1, DRD3, PDE7B, DLL4, KCNE1, FGF7, DUOXA1, SEC14L3, PCDHGA3, SLC2A7, CXCR6, PLEK, TAF1L, FOLR2, MTERF3,
PLA2G4B, CMTM5, FAM209B, PHF21A, SLFN11, OR2AJ1, SLC2A5, MT1A, GTPBP1, SCN10A, KCNA6, GATB, SNAI2, MOS, DRC1, C19orf84, HEMK1, FAM86B1, RNF112, TNIP3, DEFB134, TCF21, TSLIG3B, RBM42, SERPINB8,
SCNN1G, MYG1, PMEPA1, MUC20, ELMOD3, POMGNT1, DDX53, EIF2S3B, CCL3L3, RASGRF1, GARIN1A, APOBEC4, IZUMO3, SF3B3, DGAT2, AQP7, IER5, PMEL, INHBB, H4C14, DAPL1, FNDC9, SMAD2, DAO, PON1,
HMGB4, MATCAP2, CCL15, GKAP1, OTUD6A, COMMD5, OR8D4, WT1, RGS4, NDNF, GAS2L2, GBP3, CSAG1, ASB4, IMPG1, LRRC38, HEPHL1, LPO, RAX, GPR52, GPT, TEX29, CSRP3, MYH7, UNC45B,
GNAT3, CCDC83, NCAPD2, NCF1, CDH5, SGO1, FOXC1, CCDC120, RAB7B, GPR6, OR4E2, RNASE9, VWA7, PADI4, ALOX5AP, EGLN1, SLC12A2, SPNS2, MCCD1, CIMIP2C, CASQ1, ARHGAP15, CCDC27, PNMA6F, CA5A,
ERVV-2, SERPINC1, TNR, OCM, PXT1, NKX2-6, IGF2R, LACTB2, TMEM275, CDKN2B, CMTR2, TBCD, RHOJ, CCL27, HNF1B, MRPL42, NUFIP2, PCBP3, CTSF, IER5L, ACKR1, GPR75, DBNDD1, MTFMT, ZAP70,
OPTC, GRK1, MLH1, PSMA8, PPP1R14C, RSPH4A, PPP1R16A, TGM4, CCDC179, ABCC11, ERVV-1, ZIM2, LOC124904542, CD160, HES7, S100A4, SIRPB1, RAET1E, PGM5, IFNK, C1orf87, H3-7, RSPH10B, TMEM179, HLA-DQB2,
PDE6H, KLRC2, MZB1, COBL, SDR16C5, PCDHGB5, NPIPA6, AVPR1B, ATOH1, WFDC6, IL21R, RPF2, MISP, LRRC1, CLEC4C, DRP2, ZDHHC11, ITGA8, LIX1, SPDEF, AFF1, PTH2, TEKT2, MAMDC4, ITIH2,
SH2D1B, DCAF8L2, DUSP8, FGF23, ABCD2, SPATA31F1, WDR83OS, ARHGAP33, CFAP99, MUC13, TMC3, SIX3

Silenced gene: PEPD
